Organism: Homo sapiens
Source: Enrichr library LINCS L1000 Chem Pert
Set type: genes differentially expressed after treatment with a drug or compound
Resource: https://clue.io/

Up-regulated or higher (156):
DPM2, FADS3, DCUN1D4, DDIT4, GLP1R, CAPN10, CYP2A7, BARX2, EDEM3, CLCN7, DCLK1, APOE, ADH5, FLNA, CDKL1, CCDC144A, GRM4, IFNA2, SHTN1, CLDN15, ATF7IP, CHEK2, APOA1, AZI2, PIGB,
EPAS1, RASGRF1, EPB41L2, CTBP2, ME2, ADCYAP1, ARIH1, ABCA5, FSCN1, HEXA, FZD1, CD84, TRAPPC6A, CAMK2B, KLHDC2, PAX8, BTG3, C1orf35, EPOR, BRD3OS, IDUA, CHEK1, FGA, ARFGAP2, HDAC1,
GRB10, FN1, P2RY13, EZH1, CYP51A1, MARS1, HCRTR2, HSD17B6, AAGAB, CSDE1, ACKR4, PROS1, REX1BD, UBE2J1, BMP10, AIRIM, ARHGAP35, CACNA2D2, NKAPD1, CFH, CALM1, AGBL2, AKR1C2, BABAM2, PLS1,
NPRL3, DMWD, CA12, ATP2B1, DIMT1, GYPA, PRDX3, CACNA2D3, HLF, MBNL1, SLC14A2, AMDHD2, ABCA6, CACNA1D, DIO3, F11R, ARHGEF3, LSM14A, NIPSNAP1, BAIAP2, DNMT3L, MNAT1, TRAPPC11, PTPRB, DNASE1L3,
KAT6A, ANKRA2, CCNA2, FLT1, CAPZB, DPYSL4, FOXG1, SPP1, ACTL7B, CXCL10, ASGR1, GPR161, EED, GATA4, ERG, CDKN2A, ADAMTS8, ATP2A2, GSTZ1, CYP2R1, DCTD, CLEC16A, ZMIZ1, ARID5B, GNAQ,
SOS2, DGKE, CTSS, EOLA1, PTPN2, CXCL11, RPS6, DUSP2, HPRT1, NOL3, H2AZ1, CA5BP1, APBB2, MOG, NUP210, HLA-DOB, ALOX5AP, FBN1, HNRNPDL, CCR1, DYNLL1, RAD54L2, FCAR, ADAMTS7, FANCI,
CEBPD, GPD2, PPP1R14B, DTX3, PAFAH1B1, ACSBG1

Down-regulated or lower (248):
ABCC6, ABHD2, ACTB, ACTN4, ACTR5, ADAM5, ADCK2, ADCY1, ADGRE3, ADI1, ADM, ADRA1A, ADRB2, ADSS2, AEBP1, AGAP2, AGGF1, AKR7A3, AKT1, AMD1, AMH, ANGPTL4, ANKHD1, ANKLE2, ANKRD34C,
ANXA3, AP1M2, AP1S1, AP2B1, APAF1, APPBP2, ARAP3, ARF1, ARF6, ARFGEF2, ARHGAP26, ARHGDIB, ARHGEF10, ARHGEF40, ARL1, ARMC8, ARSB, ARSD, ASAH1, ASNS, ATP5MJ, ATP6V0A2, ATP6V0A4, ATP8B2, ATP8B4,
AURKA, BAD, BCAP29, BCKDHB, BCL6, BMP5, BTF3P11, BTN3A1, C19orf53, C2CD2, C2orf68, C6orf120, C6orf62, C7, CABIN1, CACNG1, CACNG2, CAPN2, CAPZB, CAST, CCKBR, CCNC, CCNH, CD47, CD84,
CD86, CDC14A, CDC16, CDC42EP3, CDC5L, CDKL5, CDKN2D, CES1, CES3, CETN3, CHD9, CHIC2, CHML, CHMP6, CHRNA2, CHRNA4, CHST3, CIAO3, CLDN9, CLEC5A, CLK4, CNOT4, COA1, COL4A6, COL5A1,
COX5B, COX6A1, COX6B1, CPLANE1, CPOX, CRK, CRYBB1, CTTN, CYP1A2, DAXX, DBN1, DCAKD, DDX17, DEGS1, DENR, DIPK2B, DLGAP1, DLX4, DUSP3, EED, EFHC1, EPHA4, EPM2A, EPRS1, ERP44,
FAM50A, FCAR, FERMT2, FGF18, FGFR2, FLNB, FOLH1, FOLR3, FUBP1, FXYD3, FXYD7, GABBR2, GABRG2, GART, GAS6, GAS7, GBE1, GDF2, GFI1B, GK, GM2A, GNAI1, GNB3, GPATCH3, GPM6B,
GPX7, GRID2, GRK3, GTPBP4, GUCA2B, GUCY1A2, H2AC4, H2AC6, H2AC8, H2BC5, HAO2, HAUS6, HGF, HHLA1, HLA-DRA, HNRNPC, HNRNPL, HPCA, HPGDS, HSPA1A, HSPB7, IFRD1, IKBKE, IL16, IL1B,
IL27RA, IREB2, IRF1, ITGB5, ITIH3, JMJD6, KANSL1L, KCNK15, KDSR, KIF14, KIFBP, LAGE3, LINC00652, LPGAT1, LRRC41, LSR, LYST, MACF1, MAPRE3, MYL9, NOLC1, NPR2, NR4A2, OPLAH, OXCT1,
PAFAH1B3, PAGR1, PAH, PCLAF, PDX1, PIP4K2B, PLEKHH3, PLXNB2, PPP1R13B, PRDM2, PRDM4, PRKACA, PRPF18, PRR5, PSME2, PSMG1, PTMA, PTPN21, PTPRC, PTPRK, RBM6, REEP4, REEP5, RPL37, RRP12,
SACK1E, SHB, SMNDC1, SNCA, SNHG20, SPTAN1, STAT5B, TAF6, TAFAZZIN, TCEA2, TGFBR2, TGM1, TIMM17B, TNFRSF25, TPD52L2, TRAM2, TRAPPC13, TSLIG2, UBE3B, UBE3C, WASF3, ZC2HC1C, ZMYM2

Gene set: CPC011 VCAP 24H-oxymetholone-10.0
